LJP005 BT20 24H-neratinib-0.37
Homo sapiens, Enrichr library LINCS L1000 Chem Pert

Set type: genes differentially expressed after treatment with a drug or compound
Resource: https://clue.io/

Up-regulated or higher (28):
- EPHX1 (epoxide hydrolase 1)
- DPP4 (dipeptidyl peptidase 4)
- DDIT4 (DNA damage inducible transcript 4)
- VAV3 (vav guanine nucleotide exchange factor 3)
- CLU (clusterin)
- ACKR3 (atypical chemokine receptor 3)
- ADRB2 (adrenoceptor beta 2)
- THBD (thrombomodulin)
- FAM107A (family with sequence similarity 107 member A)
- VCAM1 (vascular cell adhesion molecule 1)
- KCNJ2 (potassium inwardly rectifying channel subfamily J member 2)
- CD24 (CD24 molecule)
- TCF4 (transcription factor 4)
- PROM1 (prominin 1)
- MBP (myelin basic protein)
- EIF1AY (eukaryotic translation initiation factor 1A Y-linked)
- PLEKHB1 (pleckstrin homology domain containing B1)
- MAN2A1 (mannosidase alpha class 2A member 1)
- KDM5D (lysine demethylase 5D)
- DDX3Y (DEAD-box helicase 3 Y-linked)
- RGS1 (regulator of G protein signaling 1)
- RPS4Y1 (ribosomal protein S4 Y-linked 1)
- TSC22D3 (TSC22 domain family member 3)
- ANOS1 (anosmin 1)
- FTH1 (ferritin heavy chain 1)
- ALDH2 (aldehyde dehydrogenase 2 family member)
- HSPA1A (heat shock protein family A (Hsp70) member 1A)
- IMPA2 (inositol monophosphatase 2)

Down-regulated or lower (31):
AKAP12, C6orf62, CAV2, CD58, CDC45, CHGB, EREG, FN1, FOSL1, FSCN1, GATA3, GSTM3, HSD17B10, LYPLA1, MCM2, MGP, MICAL2, MMP12, NEB, NRIP1, PGK1, PHLDA2, PIH1D1, PNP, POSTN,
RAD23B, RNF128, S100P, SMC1A, TFRC, XIST
